Organism: Homo sapiens
Source: Harmonizome dataset CM4AI KOLF21J CRISPRi Gene Perturbation Atlas
Set type: gene perturbation
Association: gene-gene perturbation associations by differential expression of gene A following perturbation of gene B
Measurement: gene expression by RNA-seq

Increased expression (267):
DLK1, DHRS9, RHOJ, ABHD15, CSNK2A3, CORO6, COXFA4L3, VAV1, LGALS4, LGI1, SHCBP1L, MUC13, TMEM179, TRPV5, CFAP141, TECRL, ARHGDIB, KCNA5, AGA-DT, IRX5, CCDC177, PRR22, CTF1, CISH, IL22RA1,
RAPSN, OTUD6A, UNC45B, NDST4, GPR26, TM4SF20, OR2AG1, SLC22A13, PLCH2, RIMBP2, HCRTR1, OLIG1, XCL1, RSPO3, C19orf67, CACNG1, KCNE2, VSX1, ANKRD2, THSD1, ZNF454, ACY3, GSTT2, SLC10A6, OR6J1,
ENC1, SMCO1, IL2RB, CRYGA, PRODH, TNS4, LEFTY1, SLC28A2, NR4A3, RLN1, MAGED4, OC90, HBZ, CRYGD, SPDEF, CD1C, SPMAP1, YIPF7, PROP1, LAT, RAX2, VGLL1, TCERG1L, SPRR2A, PROX2,
SPATA22, OR51M1, ZNF705A, ZAR1, GMCL2, SPMIP7, DAAM2-AS1, C8orf90, CIMAP1B, MDFIC2, OR52P1, SMIM31, ARMH2, CPHXL, TEX13C, TEX55, HTR3C, F5, LRRN4CL, TLR8, IL6, SCRT2, CLDN5, COX7A1, TMEM229B,
IL36G, PLCXD3, SPDYE6, ABCC9, PLEK, PDE1B, SLC9A3, PROM1, LTF, SOAT2, FGFBP2, IL1R2, PGA5, ALG10B, PGLYRP2, ARMS2, BARHL1, KLRF1, CEMP1, CCDC54, CPA5, CPA4, CLEC4D, MAB21L1, TRIM50,
SMR3B, NUPR1, MUC15, SERPINA3, KCNN4, C16orf78, CYSLTR1, TP53AIP1, CRABP2, AKR1B15, DNAH10, NLRC3, CLDN34, POF1B, HSD17B13, ADGRA1, CRYBB2, SEC14L3, TEKT5, OTOP2, INCA1, CLEC4A, CD28, RGS8, KCNA7,
CASQ2, WNT2, MB, CFI, TP63, SYNGR4, ANKS4B, ZCCHC12, ANKRD20A1, UNCX, KLK3, VSTM1, SLC4A1, AMN, FCRLB, B4GALNT2, ITGAM, OR2T12, ACSM5, THEM5, CLCNKA, PGR, LAMP3, NPAS4, GH1,
TBC1D26, SLITRK2, SLITRK6, ADGRF5, NUTM2B, LHB, GREM1, LST1, PRAP1, R3HDML, RDH16, TBPL2, MNX1, KIF11, AOC1, MAEL, HEPACAM, PGPEP1L, FOSB, HSF4, OXCT2, CRYBA4, UPK3A, LIN37, USP34,
NOL7, PANK1, HERPUD1, MTG1, YTHDF3, TMSB4X, RNF19A, VAMP4, TMT1B, DLX5, RSPH10B2, INSL3, TMEM74B, MGLL, RELT, PAPPA, TULP2, STAT4, CTSH, CLCF1, CD52, PYGO2, SIX6, AP2S1, GABRR1,
IFT172, SIAH1, METTL6, C19orf25, RIN2, AK5, TP73, F2R, BLACAT1, FBXO25, TGOLN2, TMEM92, GLG1, PAFAH1B2, KDM4B, SAMTOR, MED19, TGFBR2, CLMB, PCSK2, TUBA1B, CD200R1L, SMTN, CEND1, XG,
SIX3, ARL17B, LSM10, EVA1B, TMEM219, DDX50, NCS1, PIP4K2A, CELSR2, SPTLC1, B4GAT1-DT, BICD2, CYP51A1, HAPLN1, BPHL, RAB11FIP1, MAFA

Decreased expression (126):
- PLAC8 (placenta associated 8)
- TNNI3K (TNNI3 interacting kinase)
- GPR3 (G protein-coupled receptor 3)
- NKD2 (NKD inhibitor of Wnt signaling pathway 2)
- C9orf85 (chromosome 9 open reading frame 85)
- SERPINC1 (serpin family C member 1)
- NFXL1 (nuclear transcription factor, X-box binding like 1)
- CELF6 (CUGBP Elav-like family member 6)
- RNF10 (ring finger protein 10)
- ASIC4 (acid sensing ion channel subunit family member 4)
- ADAM29 (ADAM metallopeptidase domain 29)
- TBC1D20 (TBC1 domain family member 20)
- AIM2 (absent in melanoma 2)
- MPZL2 (myelin protein zero like 2)
- AXDND1 (axonemal dynein light chain domain containing 1)
- PTK6 (protein tyrosine kinase 6)
- ACOT1 (acyl-CoA thioesterase 1)
- GJA9 (gap junction protein alpha 9)
- TSSK6 (testis specific serine kinase 6)
- APLN (apelin)
- C6orf52 (chromosome 6 open reading frame 52)
- KLHL34 (kelch like family member 34)
- VAMP5 (vesicle associated membrane protein 5)
- RFPL2 (ret finger protein like 2)
- PRLR (prolactin receptor)
- P2RY8 (P2Y receptor family member 8)
- DNAI2 (dynein axonemal intermediate chain 2)
- NUDT18 (nudix hydrolase 18)
- GAGE10 (G antigen 10)
- SIM1 (SIM bHLH transcription factor 1)
- SLC36A2 (solute carrier family 36 member 2)
- UHRF2 (ubiquitin like with PHD and ring finger domains 2)
- SPAAR (small regulatory polypeptide of amino acid response)
- JAML (junction adhesion molecule like)
- ALDH3B1 (aldehyde dehydrogenase 3 family member B1)
- MINAR2 (membrane integral NOTCH2 associated receptor 2)
- CCDC27 (coiled-coil domain containing 27)
- SIDT1 (SID1 transmembrane family member 1)
- SCNN1D (sodium channel epithelial 1 subunit delta)
- MAP3K4-AS1 (MAP3K4 antisense RNA 1)
- TMOD4 (tropomodulin 4)
- TPTE2 (transmembrane phosphoinositide 3-phosphatase and tensin homolog 2)
- SPMIP11 (sperm microtubule inner protein 11)
- NPIPB2 (nuclear pore complex interacting protein family member B2)
- OTUB2 (OTU deubiquitinase, ubiquitin aldehyde binding 2)
- PREP (prolyl endopeptidase)
- ENOPH1 (enolase-phosphatase 1)
- VSIG1 (V-set and immunoglobulin domain containing 1)
- ARG1 (arginase 1)
- GALNTL6 (polypeptide N-acetylgalactosaminyltransferase like 6)
- MMADHC (metabolism of cobalamin associated D)
- TMEM150C (transmembrane protein 150C)
- LTA4H (leukotriene A4 hydrolase)
- PTPN21 (protein tyrosine phosphatase non-receptor type 21)
- COL18A1 (collagen type XVIII alpha 1 chain)
- NDUFV1 (NADH:ubiquinone oxidoreductase core subunit V1)
- KIAA2012 (KIAA2012)
- KCNAB1 (potassium voltage-gated channel subfamily A regulatory beta subunit 1)
- NONO (non-POU domain containing octamer binding)
- NPAS1 (neuronal PAS domain protein 1)
- PNPLA5 (patatin like domain 5, triacylglycerol lipase)
- FOXJ2 (forkhead box J2)
- NFYC (nuclear transcription factor Y subunit gamma)
- KRABD5 (KRAB domain containing 5)
- IMPDH1 (inosine monophosphate dehydrogenase 1)
- ZNF135 (zinc finger protein 135)
- OFD1 (OFD1 centriole and centriolar satellite protein)
- RPS6 (ribosomal protein S6)
- PPP4R3B (protein phosphatase 4 regulatory subunit 3B)
- RBKS (ribokinase)
- ABHD14A (abhydrolase domain containing 14A)
- POLQ (DNA polymerase theta)
- SYTL3 (synaptotagmin like 3)
- CCNY (cyclin Y)
- KCNJ11 (potassium inwardly rectifying channel subfamily J member 11)
- ZBTB7C (zinc finger and BTB domain containing 7C)
- ZNF33A (zinc finger protein 33A)
- ATP2B1 (ATPase plasma membrane Ca2+ transporting 1)
- VMA22 (vacuolar ATPase assembly factor VMA22)
- ALDH2 (aldehyde dehydrogenase 2 family member)
- SMURF2 (SMAD specific E3 ubiquitin protein ligase 2)
- TDRD12 (tudor domain containing 12)
- RANBP2 (RAN binding protein 2)
- KCNG3 (potassium voltage-gated channel modifier subfamily G member 3)
- MAFF (MAF bZIP transcription factor F)
- TENM4 (teneurin transmembrane protein 4)
- ZDHHC17 (zDHHC palmitoyltransferase 17)
- PRP4K (pre-mRNA processing factor kinase PRP4K)
- SNAP47 (synaptosome associated protein 47)
- SLC35F3 (solute carrier family 35 member F3)
- LHFPL3 (LHFPL tetraspan subfamily member 3)
- RUVBL2 (RuvB like AAA ATPase 2)
- MRPL1 (mitochondrial ribosomal protein L1)
- TMEM161A (transmembrane protein 161A)
- MET (MET proto-oncogene, receptor tyrosine kinase)
- PELI3 (pellino E3 ubiquitin protein ligase family member 3)
- PM20D1 (peptidase M20 domain containing 1)
- MICA (MHC class I polypeptide-related sequence A)
- ZNRF2 (zinc and ring finger 2)
- TMEM45B (transmembrane protein 45B)
- EIF4EBP2 (eukaryotic translation initiation factor 4E binding protein 2)
- CDK16 (cyclin dependent kinase 16)
- TBX19 (T-box transcription factor 19)
- PRPF40B (pre-mRNA processing factor 40B)
- NUP42 (nucleoporin 42)
- TGIF1 (TGFB induced factor homeobox 1)
- CCSER1 (coiled-coil serine rich protein 1)
- PFDN1 (prefoldin subunit 1)
- ZNF527 (zinc finger protein 527)
- DYNC1I2 (dynein cytoplasmic 1 intermediate chain 2)
- BLTP3A (bridge-like lipid transfer protein family member 3A)
- FAM50A (family with sequence similarity 50 member A)
- TMEM278 (transmembrane protein 278)
- SLC1A6 (solute carrier family 1 member 6)
- NXNL2 (nucleoredoxin like 2)
- HS3ST2 (heparan sulfate-glucosamine 3-sulfotransferase 2)
- TBL1X (transducin beta like 1 X-linked)
- USP10 (ubiquitin specific peptidase 10)
- PTPN3 (protein tyrosine phosphatase non-receptor type 3)
- SLC10A1 (solute carrier family 10 member 1)
- PCLO (piccolo presynaptic cytomatrix protein)
- CDS1 (CDP-diacylglycerol synthase 1)
- BRD7 (bromodomain containing 7)
- MN1 (MN1 proto-oncogene, transcriptional regulator)
- TMEM121B (transmembrane protein 121B)
- KHDC4 (KH domain containing 4, pre-mRNA splicing factor)

Set: SULF2
sulfatase 2. Heparan sulfate proteoglycans (HSPGs) act as coreceptors for numerous heparin-binding growth factors and cytokines and are involved in cell signaling. Heparan sulfate 6-O-endosulfatases, such as SULF2, selectively remove 6-O-sulfate groups from heparan sulfate. This activity modulates the effects of heparan sulfate by altering binding sites for signaling molecules (Dai et al., 2005 [PubMed 16192265]).[supplied by OMIM, Mar 2008] (NCBI Entrez Gene Database, 55959)
